# foxa1 23539448 lncap lof human gpl10558 gse37314

Organism: Homo sapiens
Source: Enrichr library TF-LOF Expression from GEO
Set type: genes differentially expressed after knockdown, knockout, mutation or overexpression of the named gene
Resource: http://www.ncbi.nlm.nih.gov/geo/

Up-regulated or higher (285):
DUSP3, CELF1, ALPK3, SMIM29, EHMT1, DSTN, TAGAP, WDR17, ZNF160, SUN1, GRAMD4, LOC645202, NUGGC, DEFB104A, ROPN1L, ZYG11B, CIDEA, AXL, PTPRM, EPYC, LOC154761, ADAM15, CTTN, GPC6, SBSPON,
HDHD2, MYBPC1, HLA-DOB, RIOK1, CDKN2B, NALF1, VAMP7, CFAP206, FGFR1OP2, TOR1AIP2, CYP3A5, ZNF860, NMRK1, SDC3, MYLK, AP2M1, GUSBP2, SLC25A24, HES6, FCRL3, TMEM41B, POLR3G, SERINC3, EEIG1, CISD2,
TLR3, STOM, MYOF, CELA3A, REPS2, EAF1, MPZL2, DAPK1, PGLYRP2, H2AC6, FRS2, CXCR3, ZNF454, H4C11, GRIPAP1, CRIP2, FOXD4L1, KRT6B, PPFIA1, PATE2, AMY1A, ITGA3, LINC02908, FIBIN, DDX24,
H2AC18, PLAU, NAT8, NXN, AHSA2P, SPTLC1, WASHC1, FNIP2, SCPEP1, CSPP1, GRB7, DEFB132, C19orf12, GSTTP2, TM9SF3, SCAF11, SNORD13, SCD, DKFZP564C152, EHD4, CDV3, ST13P4, TGFBR2, SKIC3, SYT1,
HGS, MYCT1, AK1, ANKRD30BL, SLC44A3, KRT16P2, OST4, LAMP2, MIR451A, TMEM174, ABHD12, ZNF428, ACTR2, AHNAK, INSL5, GOLPH3, RBBP7, WBP4, NMT2, IQCH, CCDC160, IFNAR2, ABCA7, ELF4, RGPD3,
WFS1, MAPT, F5, UBE2H, HACD2, SLX9, PLXNA1, PPP1R3D, MINK1, H2AC20, SRY, HTN3, TERF1, PNPLA8, CDC42EP4, LIMK2, CNR2, SLCO1C1, ZNF589, AP1S2, ARL4A, ATG4A, PLPPR2, RAD51, LANCL2,
SELENOW, EFNA2, ZC3H7A, ENG, STX3, MIR577, ABHD18, GAS2, DUSP2, SULT1A1, TBC1D13, LSMEM1, TPD52L2, NBR1, DDR1, IRF6, MSL2, H6PD, TMCC1, FGB, HDLBP, ACE2, SNAI2, CASTOR1, TPBGL,
H2AC19, CCDC92, ATP2A1, POLR2M, RAB11FIP5, ITLN2, PITPNM2, PLD3, PLXNB1, ABCC5, H2BC5, SPTLC3, CRNDE, STAM2, AKIP1, RPL11, MERTK, SLC28A3, CSRNP3, BCL10, KNDC1, ARFGEF1, MLEC, PTPRQ, RHBDF1,
ZNF83, TMEM62, SYVN1, CHST1, MCEMP1, MMP15, PIK3C3, CTAGE6, H1-2, TANGO2, NBPF14, TAF1C, RTN1, TUT7, ACAA1, RBCK1, SOCS1, CCDC9B, TENM1, PGAM4, MBD1, GPBP1L1, DCAF12L2, ZNF12, SLURP1,
AP2A2, TNNI3K, EXD1, TMEM101, LSR, DMKN, FAT1, CADM1, SNAP91, EXOC2, GMNC, GRHL3, DIPK1A, H2BC4, MOV10, ATAD5, SON, ZNF823, SH3RF1, GEMIN8, SPRY1, FANCL, SCYL2, JUP, PLEKHA1,
IRX3, INSC, FIP1L1, CSF3R, GOLT1B, BCAP31, ZNF493, PRRG4, CEP164, DCTN1, CCDC174, DIO3, CAPNS1, PCMTD1, ACIN1, SFXN5, CLIP3, TM2D2, PIK3R1, CRISPLD2, LOC644189, PCDH19, TMCC3, RHOB, REST,
OR8J3, COX6A2, ACHE, F3, PRELID3A, TMEM198, NXPE3, VDAC2, PCGF3, RTBDN

Down-regulated or lower (309):
ABHD17C, ACAD8, ACOT7, ACSL3, ACTMAP, ACVR2B, ADA2, ADAM29, AGBL3, ALG12, ANAPC15, ANKDD1B, ANKRD16, ANKRD30BP2, AP4M1, APIP, ARMC6, ASCL4, ATM, ATP23, ATP6V1G1, ATP8B2, ATP8B4, BBS4, BDH1,
BGLAP, BLOC1S6, BOLA1, BOLA3, C1orf116, C1QTNF9B, CALD1, CCN4, CCNH, CDH12, CDK5RAP1, CENPQ, CEP20, CERS2, CFAP91, CGGBP1, CGRRF1, CHAT, CHCHD5, CHDH, CIAO2A, CMC2, CMTM1, CNIH4, COA7,
COL11A2, COQ9, COX5A, CRYBG2, CSN2, CTXN1, CYREN, DCP1B, DCTPP1, DDI2, DDX52, DENND1A, DHTKD1, DHX30, DIO2, DKK4, DLL3, DLX1, DLX2, DNAH9, DNAI1, DNAJC10, DNAJC12, DNAJC21, DPRX,
EMILIN1, EPS8L2, ERCC1, EXOG, FAF1, FAHD2B, FAM111A, FAM241B, FAM86C1P, FAM86HP, FBXO4, FCRL5, FGFRL1, FRRS1L, FXYD2, GAGE12F, GAS6, GHDC, GLDC, GPX3, GTF2H4, GTPBP4, H2AC1, HASPIN, HAUS1,
HAX1, HCFC1R1, HDDC3, HDHD5, HES4, HMBS, HMGA1, HMGN2P46, HNRNPUL1, HSPA12A, HSPD1, IFITM5, IFT52, IL16, IL4I1, ISYNA1, JADE1, KCNC4, KCNK7, KDM2B, KDSR, KIF24, KLHDC9, KLRK1, KRI1,
KRTAP5-9, LARP1B, LILRB2, LINC00557, LINC02902, LMBR1, LOC100128822, LOC100129307, LOC100130155, LOC440040, LOC650293, LOC728323, LOC81691, LPCAT1, LRIG1, LRP3, LRRC20, LSG1, LVRN, MACROD1, MAGEB4, MAP3K20, MAPKAPK3, MDH1, MDP1,
MED16, METRNL, METTL21A, METTL22, MFAP3L, MIF4GD, MIR1302-3, MIR135B, MIR26A1, MIR383, MIR586, MMP20, MPHOSPH6, MRPL4, MRPL40, MSRB1, MT1F, MTNR1A, MUC4, NAT10, NCAPH2, NCKAP5, NDUFAF4, NEB, NENF,
NHLRC2, NOP14, NOX1, NPHP1, NPTX1, NR4A1, NUBP2, NUDT6, NUP188, NUP62, NVL, ODF2, OGDH, OR2A9P, OR2W1, OR4E2, OR8B2, ORC5, OSR1, OTOG, P4HTM, PARL, PASK, PAWR, PCCA,
PCDHGC4, PCGF6, PFDN6, PGM3, PHAF1, PHB1, PKNOX2, PLEKHF2, PML, POLD2, POLR3C, PPIAL4C, PPP4R4, PRAC1, PREX2, PRMT1, PRPS1, PSG6, PSMD14, PSPN, PTGER3, PTGES2, PTK6, PTPRA, PYCR1,
RBM12, RBM18, RBP1, REX1BD, RFC2, RFXANK, RGS9BP, RIMS1, RIPK2, RLN1, RNF216, RNF26, RPF2, RPL23AP53, RPL23AP7, RSAD1, RUMY1, RWDD2A, SASH1, SCARB1, SCARNA18, SEC13, SEPTIN4, SKP1P2, SLAMF8,
SLC14A2, SLC1A3, SLC22A3, SLC25A16, SLC2A12, SLC35F3, SLC43A1, SLC45A3, SLC5A5, SLC8A3, SMIM8, SMN1, SMUG1, SNAPC2, SNORA58, SNORA67, SNORA79, SPACA4, SPATA2L, SPCS1, SPIRE2, SPRYD7, SRPK1, SRSF3, SSBP4,
SSX3, STEAP1, SUPT4H1, TAOK2, TFPI, TIMM29, TK2, TMEM145, TMTC1, TNFRSF19, TOMM6, TRIM23, TRIM49D2, TRIM58, TRUB2, TSC1, TTC22, TTTY4C, TUBB8, U2AF1, UBE2M, UBXN7, UFSP2, UNG, USP13,
VSIG8, WARS1, WFDC3, WWC1, YBX1, ZFP69B, ZNF232, ZNF280D, ZNF519

Study: GSE37314
